Cisplatin-1.17 mg/kg in Saline-Rat-Spleen-1d
Rattus norvegicus, Enrichr library DrugMatrix

Set type: genes differentially expressed in rat or human cells and tissues after a compound
Resource: https://ntp.niehs.nih.gov/drugmatrix/

Up-regulated or higher (288):
Usp2, Samm50, Osbpl9, Ccna2, Mrpl28, Idh3g, Clic5, Rnps1, Dhrs1, Ubqln4, Atg101, Pcsk7, Glod5, Dennd4b, Hmga2, Ubl4a, Ppp4r3a, Cotl1, Tent4b, Papss1, Uimc1, Strn4, Rarres2, Sesn1, Haus4,
Cnp, Top1, Nap1l4, Acta2, Creld2, Atp5f1c, Mcm4, Akr1a1, Prf1, Tns1, Popdc2, Bloc1s2, Rtl8a, Erp29, Cops4, Cd36, Kmt2b, Snx3, Slc45a3, Kat2b, Pofut2, Eif5, Ifrd2, Cyb561a3, Pttg1ip,
Kel, Slc35b3, Polr1h, Ppp1r12c, Atp5mc3, Tacr1, Nlgn2, Hmgn3, Eif3g, Ermard, Ypel3, Pnrc1, Dis3l, Gda, Cox7a2l, Ndel1, Lsm14a, Chst10, Mfge8, Ep300, Pnp, Rps17, C1qc, Mtmr2, Lsp1,
Sdhb, Bri3, Gstp1, Etf1, Clu, Capn15, Pld2, Dync1li2, Asxl1, Ncln, Nedd4, Bcas2, Tuba1b, Cd44, Inhbe, Pfdn1, Vps29, Icam2, Mrpl17, Slk, Apoa1, Ppp1r18, Mmp2, Eln, Rsl1d1,
Ccz1, Mbd3, Adora3, Sae1, Calm3, Psme4, Vps51, Mpp1, Eif3h, Ube2z, Tmed7, Dusp2, Pkd2, Plac8, Fermt3, Ankmy2, Lamp1, Abi3bp, Dennd5a, Emb, Cenatac, Cd63, Zfp410, Lck, Prpf39,
Psmd3, Ddx42, Cd53, Sumo3, Npc2, Itm2c, Sars1, Adprs, Selenow, Pnrc2, Acyp1, Prph, Apoe, Slpi, Rbpms, Psmb10, Hspe1, Arl5c, Cops9, Kgd4, Mrpl53, Gga3, Ccni, Lrp1, Srsf5,
Scn4a, Fam111a, Prkar2a, Alpk3, Flna, Rfc1, Snw1, Ube2r2, Fuca1, Foxn3, Rps20, Foxa3, Ndufb11, Arfgef1, Serp1, Copb2, Tmem50a, Mesd, Mtrf1l, Terf2ip, Ercc3, Cdh1, Psmc2, Dazap1, Rpl23,
Srm, Fbln5, Tln1, Pik3cd, Ppp1cc, Actl6a, Numa1, Dnase1l3, Rbm39, Pcmtd2, Tgfbr1, Txnip, Rpl12, Tyrobp, C1h19orf12, Cox14, Sub1, Cndp1, Cenpt, Rpl10a, Cxcl12, Map2k5, Mgat3, Spcs3, Gpsm3,
Ube2b, Sert1, Rps6, Ibsp, Plin3, Ly86, Psmb7, Ddi2, Nr3c2, Mag, Bpgm, Copz1, Upf3b, Pdia3, Notch3, Tnf, Urgcp, Pklr, Use1, Nudt16l1, Dock8, Mob2, Gypc, Psma2, Tbca,
Dpp7, Smim29, Hrg, Jak3, Selenop, Cdipt, Rraga, Mat2b, Ypel4, Rps15, Taldo1, Chd3, Bzw1, Rps19, Fcf1, Psmb9, Cdc42, Gpnmb, Fech, Smad5, Tpm2, Rpl10, Pnpla2, Zfyve21, Rps3a,
Tnfrsf9, Psmc4, Cisd1, Nptxr, Rpl39, Pmvk, Fbxl5, Ostf1, Trappc1, Rrm1, Nubp1, Rad23b, Tsen34, Hprt1, Sdhd, Rassf5, Atad2, Dmac1, Cmpk1, Cib1, Psmb3, Tmcc2, Med1, Faap24, Sar1b,
Fzd5, C1h11orf58, Smpd1, Banf1, Vegfa, RGD1561181, Pum3, Il16, Cggbp1, Swi5, Lrba, Wtap, Puf60

Down-regulated or lower (312):
Abhd8, Abi1, Actr10, Adgre5, Adsl, Ahcy, Aif1, Akap17a, Akt2, Alas2, Alox15, Amfr, Ankrd10, Ankrd13c, Anp32e, Aqr, Arf4, Arf5, Arhgef18, Arl8b, Arrb2, Asic3, Atp13a1, Atp2b1, Atp5f1a,
Atp5f1d, Atp5mc1, Atp5mf, Atp6ap2, Baat, Bach1, Bin1, Blk, Bnip3l, Brk1, Btf3, Bzw2, C17h6orf62-ps1, C1qa, C1qbp, C9h2orf69, Ca2, Cblb, Ccl5, Ccl6, Cd37, Cd40, Cd74, Cdca4, Cdv3l1,
Ceacam9, Cfl1, Chordc1, Ciao2b, Cic, Clcn1, Clta, Cltc, Cnot8, Col6a3, Copa, Cops2, Cox18, Cox5a, Cs, Ctla2a, Ctsh, Cxcl11, Cxxc5, Dapk1, Ddx21, Ddx39a, Dhx38, Diaph1, Dnajc9,
Dot1l, Dusp7, Dynll1, Dyrk2, Ece1, Eef1b2, Eef1g, Efr3a, Ehd4, Eif5b-ps1, Ewsr1, Fads1, Fam120a, Fam98c, Fbh1, Fcmr, Fmnl3, Gabarap, Ghdc, Glrx3, Glul, Gmfg, Gpha2, Gpx3, Grn,
Gsta2, Guk1, Hcfc1r1, Hck, Hdac1, HIAT1, Hif1a, Hk1, Hmbs, Hmgb1, Hmgn1, Hnrnpm, Hopx, Hp1bp3, Hspa5, Hspa8, Hypk, Id2, Ifngr1, Ikzf5, Il18, Ip6k1, Irak1, Irf2bpl, Irf7,
Jmjd1c, Katnbl1, Kcna2, Klf4, Klrd1, Lage3, Lamtor2, Laptm5, Lcp1, Ldha, Ldhal1, Lgals3, LOC100910973, LOC120102456, Lrg1, Lypla2, Lyz2, Maf, Man1a1, Map3k12, Mcm5, Med25, Memo1, Mgp, Minpp1,
Mki67, Mllt6, Mmp14, MOBKL2B, Mrfap1, Mrps5, Msl2, Mta2, Mtdh, Mtpn, Mxd4, Myadm, Mybl2, Myef2, Myh9, Myo9b, Ndufa3, Ndufa5, Ndufb8, Nek9, Cbfb, Ninj1, Nisch, Nme2, Nop10,
Notch2, Npm1, Npy, Oas1k, Os9, Pacsin2, Park7, Pcbp1, Pcyt1a, Pdcd6, Pecr, Pgam1, Pgap6, Pip4k2a, Pon2, Ppp1r9b, Prex1, Prg2, Prkd3, Prpf3, Prps1, Prr13, Psenen, Psma4, Psmb4,
Ptpa, Ptpn11, Ptpn18, Ptpn6, Ptpn7, Ptprj, Pts, Qki, Rab5if, Rab6a, Rack1, Ran, Rapsn, Rbm25, Rere, Rfx1, Rita1, Rmi1, Rnase4, Rnasek, Rnpc3, Rpia, Rpl13a, Rpl29, Rpl32,
Rpl35a, Rpl6, Rps10, Rps5, Rps7-ps20, Rps8, Rpsa, Rrp7a, RT1-Da, Runx1, S100a4, S100a9, Samd9, Sdcbp, Sec31a, Secisbp2l, Selenof, Septin9, Serpini2, Sertad2, Sfpq, Sh3bgrl3, Shisa5, Shmt2, Slc20a1,
Slc30a9, Slc40a1, Slc7a12, Smap2, Smc1a, Smox, Snrpb, Snrpel1, Snx2, Sod1, Son, Srrm2, Stmn1, Synj1, Syvn1, Tacc3, Tagln, Tagln2, Tap1, Tardbp, Tcf7, Tcp1, Tfrc, Tmem176a, Tmod1,
Tnfsf13, Tollip, Tpt1, Trim27, Trim5, Trnt1, Tsc22d4, Tubb4b, Tubb5, Txn1, Ucp2, Uhrf2, Uqcrh, Urod, Usp18, Vamp4, Vdac2, Vdr, Vim, Wars1, Wbp11, Wbp1l, Wdr1, Wdr13, Wipf1,
Xpo1, Xpo7, Ybx1, Ybx3, Ywhae, Ywhah, Zc3h15-ps3, Zfand6, Zfp36l1, Zfp469, Zfp598, Zfp638
